Organism: Homo sapiens
Source: Enrichr library Table Mining of CRISPR Studies
Set type: hits from tables of published CRISPR screens

Genes (11):
TRH, MBD3, PPP2R2C, CHD4, TET1, CLDN7, FARP1, DNMT1, MBD2, TGFB1, GPR83

Set: Figure doi supplement http elife, PMC5111885 (Table3)
Study: PMC5111885
